Organism: Homo sapiens
Source: Enrichr library RNAseq Automatic GEO Signatures Human
Set type: genes differentially expressed between conditions of a GEO RNA-seq study

Up-regulated or higher (250):
ABCB10, ACSL1, ACSL3, ACSL4, ACTG1, ACTR2, ADAM10, ADAM9, ADCY3, ADIPOR1, AGFG1, AKAP10, ANKHD1-EIF4EBP3, ANKS1A, AP1G1, APBB1IP, APMAP, ARHGAP15, ARHGAP18, ARHGAP29, ARHGDIB, ARPC1A, ATF6, ATP11C, ATP6V0E1,
ATP6V1A, ATP6V1E1, B4GALT5, BCAT1, BLOC1S1, C1RL, C4BPA, CAPZA1, CCDC47, CD163, CD36, CD53, CD55, CD63, CD82, CD84, CDC40, CDK5, CEMIP2, CHMP3, CLIC1, CLIC4, CLU, CNIH4, COPA,
COX6B1, CR1, CREG1, CRYBG1, CTNNA1, CTSA, CTSB, CYP19A1, CYP1B1, DAB2, DACH1, DCTN6, DICER1, DLD, DNAJC25-GNG10, DNAJC3, DRAM1, DSC2, DSE, DUSP3, DYNC1I2, DYNLT5, DYSF, E2F2, EIF3CL,
ELMO2, EPS15, ERLIN1, EXOC6, FAM20A, FBXO38, FCGR1A, FCGR1BP, FGD4, FKBP5, FLVCR2, FPR1, FPR2, FTL, FYB1, FZD5, GAS6, GASK1B, GBA1, GCA, GLUL, GMFG, GNAQ, GNG10, GNS,
GPER1, GPRIN3, GSR, GSTZ1, GYG1, GYPC, HADHA, HADHB, HAVCR2, HIGD1A, HPGD, IAH1, IDH1, IDI1, IFITM2, IFNAR2, IFNGR1, IFNGR2, IL10RB, IRF2BPL, ITGA7, KCNMB4, KLF7, KLHL2, KREMEN1,
LAIR1, LAMTOR5, LDHA, LDHAP4, LEPROT, LILRB4, LIMK2, LIMS1, LNPK, LOC102723475, LPCAT3, MAFB, MAP3K8, MAPK6, MARCHF1, MCEMP1, MCTP2, MFSD1, MGST3, MKNK1, MPP1, MS4A4A, MSMO1, MT1X, MTHFD2,
MTPN, MUC1, MXD1, MYL12A, MYL12B, NCEH1, NCSTN, NDFIP1, NDUFB9, NKG7, NOP10, NPL, OLFML2B, P2RX4, PAG1, PAPSS1, PFKFB3, PGAM1, PGD, PGPEP1, PHC2, PLAC8, PLBD1, PLEKHG2, PPARG,
PPP3CB, PRKAG1, PRKAR1A, PROS1, PRR13, PTPN2, RAB1A, RAB43P1, RAC1, RBMS1, RBPJ, RETN, RHOU, RIPOR2, RNASE2, RNASE3, RSU1, RUNX1, S100A8, SAMSN1, SCCPDH, SCD, SEC62, SERPINB1, SGMS1,
SH3PXD2B, SHOC2, SIRAL1, SKAP2, SLA, SLC25A24, SLC71A1, SMAP2, SMOX, SNAP29, SNX24, SNX3, SNX6, SORT1, SP100, SPTLC2, SQLE, SQOR, SRGN, SRP54, SSH2, ST8SIA4, STOM, STX12, TASOR,
TATDN3, TCN2, TGFBR2, TLR2, TM9SF2, TMBIM1, TMED8, TMEM167A, TMT1A, TNFAIP6, TNFRSF11A, TPST2, TRPV4, TXN, UBE2F, UBE2J1, VAT1, VMP1, VWA5A, WASF1, WSB2, ZDHHC20, ZEB2, ZNF429, ZNF438

Down-regulated or lower (250):
AARS2, ABCC6, ABTB3, ACAP3, ADGRD1, ADGRL1, AFF3, AGRN, ALDH16A1, ALDH1A1, ALS2CL, AMDHD2, ANAPC2, ANKRD13D, ANTKMT, AP5Z1, APBA3, ARHGAP22, ARHGAP4, ARHGAP45, ASPSCR1, ATAD3A, ATAD3B, ATP13A1, BANP,
BOP1, BRF1, BRICD5, BTBD2, C11orf21, C1orf35, C3, CACTIN, CAD, CALHM2, CARD9, CCDC154, CCDC57, CCDC85B, CCDC88B, CD1C, CDAN1, CDIP1, CDK10, CFD, CHERP, CLCN7, CLDN15, CLUH, CNOT3,
COL7A1, COL9A2, COQ8A, CORO7, CPAMD8, CPAP, CRACR2B, CROCC, CROCC2, CROCCP2, CXXC5, DDX54, DGKZ, DNHD1, DPEP2, DPP9, DST, E4F1, ECI1, EHMT2, ENG, ENGASE, EPHX1, ESRRA, EXD3,
FAAH, FAAP100, FAM161B, FAM174C, FBRSL1, FCGBP, FCHO1, FZD2, GATD1, GDPD5, GNLY, GSE1, GTPBP6, HCG4P11, HELZ2, HERC2P2, HEXD, HGS, HNRNPA0, INF2, IPO4, KAT2A, KDM2B, KIAA0513, KIAA1614,
KLF12, LIMD2, LMNB2, LONP1, LRCH4, LRP3, LSM7, LYL1, MAMDC4, MAP1S, MAP3K14, MBD3, MCM7, MEGF6, METTL26, MFSD2A, MIB2, MIF, MMP17, MPST, MROH1, MRPL57, MRPS26, MTMR11, MXD4,
MYCL, MZF1, NAT9, NBPF9, NCAPD3, NCOR2, NDOR1, NDUFS7, NDUFS8, NELFA, NEURL4, NOP53, NOXA1, NPHP4, NPIPA1, NUBP2, OLIG1, OSBPL7, PARP10, PAXX, PCNT, PDE4DIP, PHRF1, PIDD1, PIEZO1,
PILRB, PKD1, PKD1P6, PLD4, PMAIP1, PNOC, POLRMT, PRR12, PTPRCAP, PWWP2B, QTRT1, RABEP2, RAD9A, RASA4B, RASAL3, RASSF1, RAVER1, RCN3, REPIN1, RHOT2, RNASEK-C17orf49, RNF166, RP11-1212A22.1, RP11-958N24.1, RP13-726E6.2,
RPLP1, RPLP2, RPS6KA4, RPS6KA5, RPTOR, RSAD1, SAP25, SCAP, SCARF1, SCRIB, SENP3, SETD6, SF3A2, SGK1, SH2B1, SIN3B, SKI, SLC17A9, SLC22A20P, SLC25A22, SLC26A1, SLC5A3, SLX9, SNED1, SNRNP70,
SPNS1, SPOUT1, SPRN, SRM, SSBP4, SSPOP, ST6GALNAC4, STON2, TAF1C, TAGAP, TCF3, TEKTIP1, TELO2, TEPSIN, TFAP4, TMC6, TNFAIP2, TNFRSF10B, TNFRSF14, TNFSF15, TNK2, TNRC18, TPCN1, TPRN, TRAPPC6A,
TRIM28, TRMT1, TRMT61A, TRMU, TSPAN32, TTC21A, TUBGCP6, TYSND1, UBALD1, WDR81, WDR90, WDR97, WRAP73, XAB2, YJU2B, ZDHHC8, ZFTRAF1, ZMIZ2, ZNF276, ZNF358, ZNF467, ZNF469, ZNF618, ZNF664, ZNF74

Set: Indicates Prognosis Critically Ill GSE139913 2
Study: GSE139913
